Gene set: LJP006 HME1 24H-HG-5-88-01-10
Species: Homo sapiens
Database: Enrichr library LINCS L1000 Chem Pert
Set type: genes differentially expressed after treatment with a drug or compound
Resource: https://clue.io/

Up-regulated or higher (123):
- ABCA1 (ATP binding cassette subfamily A member 1)
- ABHD4 (abhydrolase domain containing 4, N-acyl phospholipase B)
- ABLIM1 (actin binding LIM protein 1)
- ACADVL (acyl-CoA dehydrogenase very long chain)
- ACKR3 (atypical chemokine receptor 3)
- ADA (adenosine deaminase)
- ADAM28 (ADAM metallopeptidase domain 28)
- AMIGO2 (adhesion molecule with Ig like domain 2)
- ANO1 (anoctamin 1)
- BCL11A (BCL11 transcription factor A)
- BHLHE41 (basic helix-loop-helix family member e41)
- BIK (BCL2 interacting killer)
- BSG (basigin (Ok blood group))
- BST2 (bone marrow stromal cell antigen 2)
- BTG2 (BTG anti-proliferation factor 2)
- CA1 (carbonic anhydrase 1)
- CALD1 (caldesmon 1)
- CAMK2N1 (calcium/calmodulin dependent protein kinase II inhibitor 1)
- CAPN2 (calpain 2)
- CCL20 (C-C motif chemokine ligand 20)
- CCN2 (cellular communication network factor 2)
- CD52 (CD52 molecule)
- CD9 (CD9 molecule)
- CDKN1B (cyclin dependent kinase inhibitor 1B)
- CFB (complement factor B)
- CHI3L1 (chitinase 3 like 1)
- CLEC11A (C-type lectin domain containing 11A)
- CTSB (cathepsin B)
- DDX60 (DExD/H-box helicase 60)
- DPYSL3 (dihydropyrimidinase like 3)
- DSE (dermatan sulfate epimerase)
- DSP (desmoplakin)
- DUSP1 (dual specificity phosphatase 1)
- DUSP22 (dual specificity phosphatase 22)
- DUSP4 (dual specificity phosphatase 4)
- EFNA1 (ephrin A1)
- EGFR (epidermal growth factor receptor)
- ETHE1 (ETHE1 persulfide dioxygenase)
- FOXF2 (forkhead box F2)
- FXYD3 (FXYD domain containing ion transport regulator 3)
- GATA6 (GATA binding protein 6)
- GBP2 (guanylate binding protein 2)
- GPM6A (glycoprotein M6A)
- GPX4 (glutathione peroxidase 4)
- GSN (gelsolin)
- HDAC9 (histone deacetylase 9)
- HERC6 (HECT and RLD domain containing E3 ubiquitin protein ligase family member 6)
- HLA-B (major histocompatibility complex, class I, B)
- HOPX (HOP homeobox)
- IDS (iduronate 2-sulfatase)
- IFI27 (interferon alpha inducible protein 27)
- IFI44L (interferon induced protein 44 like)
- IFI6 (interferon alpha inducible protein 6)
- IFIH1 (interferon induced with helicase C domain 1)
- IFIT1 (interferon induced protein with tetratricopeptide repeats 1)
- IFITM1 (interferon induced transmembrane protein 1)
- IFITM3 (interferon induced transmembrane protein 3)
- IGF1R (insulin like growth factor 1 receptor)
- IKBKE (inhibitor of nuclear factor kappa B kinase subunit epsilon)
- IL1B (interleukin 1 beta)
- INAVA (innate immunity activator)
- INSR (insulin receptor)
- ISG15 (ISG15 ubiquitin like modifier)
- ISG20 (interferon stimulated exonuclease gene 20)
- JAG1 (jagged canonical Notch ligand 1)
- JUN (Jun proto-oncogene, AP-1 transcription factor subunit)
- KIF5C (kinesin family member 5C)
- KRT17 (keratin 17)
- LMOD1 (leiomodin 1)
- LTF (lactotransferrin)
- MAF (MAF bZIP transcription factor)
- MAP3K5 (mitogen-activated protein kinase kinase kinase 5)
- MAP7 (microtubule associated protein 7)
- MARCHF6 (membrane associated ring-CH-type finger 6)
- MMP1 (matrix metallopeptidase 1)
- MMP10 (matrix metallopeptidase 10)
- MMP12 (matrix metallopeptidase 12)
- MMP7 (matrix metallopeptidase 7)
- MTMR11 (myotubularin related protein 11)
- MUC4 (mucin 4, cell surface associated)
- MXI1 (MAX interactor 1, dimerization protein)
- NEAT1 (nuclear paraspeckle assembly transcript 1)
- NKX3-1 (NK3 homeobox 1)
- NTRK2 (neurotrophic receptor tyrosine kinase 2)
- NUPR1 (nuclear protein 1, transcriptional regulator)
- OASL (2'-5'-oligoadenylate synthetase like)
- OPHN1 (oligophrenin 1)
- PEG3 (paternally expressed 3)
- PHF11 (PHD finger protein 11)
- PTN (pleiotrophin)
- RAB29 (RAB29, member RAS oncogene family)
- RFTN1 (raftlin, lipid raft linker 1)
- RGCC (regulator of cell cycle)
- RHOB (ras homolog family member B)
- RHOBTB3 (Rho related BTB domain containing 3)
- RIGI (RNA sensor RIG-I)
- RSAD2 (radical S-adenosyl methionine domain containing 2)
- RTP4 (receptor transporter protein 4)
- S100A2 (S100 calcium binding protein A2)
- S100A7 (S100 calcium binding protein A7)
- SAMD9 (sterile alpha motif domain containing 9)
- SAT1 (spermidine/spermine N1-acetyltransferase 1)
- SCD5 (stearoyl-CoA desaturase 5)
- SERPINA3 (serpin family A member 3)
- SERPINA5 (serpin family A member 5)
- SERPINF1 (serpin family F member 1)
- SIK1 (salt inducible kinase 1)
- SLC6A8 (solute carrier family 6 member 8)
- SOD2 (superoxide dismutase 2)
- SOX4 (SRY-box transcription factor 4)
- SQSTM1 (sequestosome 1)
- STAR (steroidogenic acute regulatory protein)
- SULF1 (sulfatase 1)
- THBS2 (thrombospondin 2)
- TNFSF10 (TNF superfamily member 10)
- TPP1 (tripeptidyl peptidase 1)
- TRANK1 (tetratricopeptide repeat and ankyrin repeat containing 1)
- TSC22D3 (TSC22 domain family member 3)
- VAT1 (vesicle amine transport 1)
- ZC3H12A (zinc finger CCCH-type containing 12A)
- ZFP36L2 (ZFP36 like 2 zinc finger CCCH-type)
- ZKSCAN1 (zinc finger with KRAB and SCAN domains 1)
- ZNF264 (zinc finger protein 264)

Down-regulated or lower (56):
- CXCL12 (C-X-C motif chemokine ligand 12)
- DNAJC9 (DnaJ heat shock protein family (Hsp40) member C9)
- SCML1 (Scm polycomb group protein like 1)
- THAP11 (THAP domain containing 11)
- ADK (adenosine kinase)
- ODC1 (ornithine decarboxylase 1)
- SCD (stearoyl-CoA desaturase)
- NFIB (nuclear factor I B)
- ADGRL2 (adhesion G protein-coupled receptor L2)
- ENPP4 (ectonucleotide pyrophosphatase/phosphodiesterase 4)
- FDFT1 (farnesyl-diphosphate farnesyltransferase 1)
- TACC3 (transforming acidic coiled-coil containing protein 3)
- STK17A (serine/threonine kinase 17a)
- MAFB (MAF bZIP transcription factor B)
- ARHGAP29 (Rho GTPase activating protein 29)
- DHCR24 (24-dehydrocholesterol reductase)
- ACSL1 (acyl-CoA synthetase long chain family member 1)
- PLK1 (polo like kinase 1)
- NRGN (neurogranin)
- GTSE1 (G2 and S-phase expressed 1)
- TSPYL5 (TSPY like 5)
- ICAM2 (intercellular adhesion molecule 2)
- UBE2S (ubiquitin conjugating enzyme E2 S)
- CAPN6 (calpain 6)
- LYZ (lysozyme)
- LBR (lamin B receptor)
- ENPP2 (ectonucleotide pyrophosphatase/phosphodiesterase 2)
- RPS11 (ribosomal protein S11)
- POLR3K (RNA polymerase III subunit K)
- STEAP1 (STEAP family member 1)
- KPNA2 (karyopherin subunit alpha 2)
- MSMO1 (methylsterol monooxygenase 1)
- TSPAN13 (tetraspanin 13)
- SDC2 (syndecan 2)
- CDH1 (cadherin 1)
- GNG11 (G protein subunit gamma 11)
- CHN1 (chimerin 1)
- EMP2 (epithelial membrane protein 2)
- SPP1 (secreted phosphoprotein 1)
- ANXA3 (annexin A3)
- MGLL (monoglyceride lipase)
- USP13 (ubiquitin specific peptidase 13)
- AKAP7 (A-kinase anchoring protein 7)
- KIFBP (kinesin family binding protein)
- SNRNP25 (small nuclear ribonucleoprotein U11/U12 subunit 25)
- CHRDL1 (chordin like 1)
- KIF20A (kinesin family member 20A)
- GATA3 (GATA binding protein 3)
- HMGCS1 (3-hydroxy-3-methylglutaryl-CoA synthase 1)
- ACAT2 (acetyl-CoA acetyltransferase 2)
- IDI1 (isopentenyl-diphosphate delta isomerase 1)
- KIF18B (kinesin family member 18B)
- GUCY1B1 (guanylate cyclase 1 soluble subunit beta 1)
- TSPAN4 (tetraspanin 4)
- PRKCB (protein kinase C beta)
- TNNI2 (troponin I2, fast skeletal type)
